STC1
Homo sapiens, Harmonizome dataset LINCS L1000 CMAP CRISPR Knockout Consensus Signatures

Link: https://ncbi.nlm.nih.gov/gene/6781
Set type: gene perturbation
Association: gene-gene associations by differential expression of gene A following perturbation of gene B
Measurement: gene expression by L1000 assay

Increased expression (249):
MAP7, FABP4, KRT14, CD40, HSPA1A, TACSTD2, DNAJA3, RND3, MGLL, PROM1, S100A8, RFTN1, DUSP5, GNAS, GLOD4, KRT7, AZGP1, DYNLL1, RTN2, BRD4, KLK5, PPL, TENT5A, SLPI, DNMT3A,
PON3, HPGD, TPD52, NBPF10, KRT5, SERPINB5, MCOLN1, SNAI2, KRT23, NXN, IRS2, NRCAM, LUM, TIMP3, MYO1B, SIK1, EFNB2, PMP22, LYPD3, H2BC5, PERP, CHAC1, AMOTL2, CSRP2, AKAP8L,
RRAGD, WASL, CXCL1, FAM30A, STC2, NEAT1, PTGER4, NPR3, KLHL24, LTF, GUCY1A1, ARHGAP29, CITED2, GUSBP3, PODXL, CDH3, SLCO4A1, ANGPT1, PHACTR2, GPM6B, EXT1, LCP1, ZEB1, ADGRF5, CXCL13,
IER5, KRT17, RHOBTB3, KRAS, ADAMTS1, S100P, GOLGA8A, NOTCH1, FNDC3B, ACKR3, EGR1, SCGB2A2, CLGN, ANKRD11, GSK3B, H1-2, SOWAHC, CRISP3, SMPDL3A, ZIC1, RRAGC, SCGB1D2, SCUBE2, STK26, HSD17B2,
HAUS3, H2AC8, MMP9, BASP1, TENT4A, SLC16A6, INAVA, REV3L, DEFA4, ADCY9, NPC1, TRIB3, SLC27A6, GAL, HSPA9, KLF9, CDA, SIKE1, BMP2, RBMS1, GADD45A, TFRC, ATF7IP, ECM1, LPIN1,
MEST, HECA, FN1, CHI3L1, PCK1, ATF3, PKD1P1, S100A9, IGF2R, TCF7L1, ARHGEF18, CXCL5, RASGRP3, PLPP3, PTER, SEMA6A, OLFML2A, CLK4, MYC, INPP4B, CRABP2, SWAP70, E2F5, KLF5, CCNA2,
PBX3, ZNF302, ETS1, COL9A2, POSTN, FAM110B, ANGPT2, ZNF264, IRAK1, MBL2, TMSB15A, FABP5, KRT19, ZNF22, HSPA2, MRPS16, PLEKHM1, IL13RA2, SLC2A6, TARP, SLC75A1, SLC38A1, ESF1, MYCN, SOX4,
PRSS21, NFASC, ENPP2, GSPT1, H2BC12, ITSN2, RGS16, TNS3, PILRB, PPP2R5E, RASIP1, TASOR2, CALML5, PRG2, CHST15, SLC39A14, ZNF638, TRAF3IP2, TAGLN, HOMER3, TNFAIP2, CEP350, DSC2, TFAM, IFI27,
SDCBP, ACTN4, SMURF2, CUL4A, ABCG1, CCDC86, ADRB2, TFAP2C, KANK1, CYP27B1, ARL4A, STIP1, ANKRD12, EGFL6, ATP6V1C1, MREG, AKAP12, PTK2B, ELF5, NPIPA1, MYH9, CLC, EIF6, GNG11, MARCHF6,
SPRED2, CRYAB, NOP14, ZC3H12A, CLEC3B, CEACAM1, CCL18, RC3H2, TFAP2A, KCNK1, CAMP, YARS1, CBFA2T3, UGCG, NCOA3, MTRR, SERTAD2, ZNF586, PLK2, TWIST1, CD34, TMEM158, MYB, ACTC1

Decreased expression (250):
GAPDH, SIRT3, IGFBP5, COL5A2, RNASET2, EPHB2, TSPAN8, SERPINA1, PTK2, SPARC, ALDH1A1, MDK, TFF3, CX3CR1, CD2, PLAAT4, DCXR, UCHL1, CFI, LYZ, LY86, STEAP1, GPX2, CLEC11A, GSTP1,
AKR7A2, ECI2, LRRC17, CCL5, TRIM22, APOBEC3G, C3, CST3, SNHG32, NRGN, BEX1, WFDC2, DIRAS3, CCK, GZMK, SLC2A4RG, CD74, SORL1, PSMB3, PRDX2, EVI2A, WNT5A, GSTM3, SERPINF1, RGS10,
AFP, SERPINB9, SYBU, MARCKSL1, TM9SF3, LGALS3BP, MS4A6A, ALDOC, VCAN, TMT1A, COL1A2, PIP4K2B, GPX1, PAK1, AK4, JPT1, ASRGL1, RDH11, MUC5B, THYN1, GALNT6, CRLF1, NAT1, COL5A1, PTGER3,
NBL1, EAPP, ASH2L, GSTA4, RGS4, SPAG4, TMEM14A, PEX11A, CCR2, CD48, DUSP22, GCA, PCYOX1L, OAZ1, PSME1, ELF3, SNRNP25, ENO2, NHS, MUC4, CHKB, KRT18, CSF1R, MXRA8, DMBT1,
CASP4, DHRS3, MPP1, IFITM1, TP53, HSDL2, ATP6V0E2, CD3D, NQO1, GSTO1, IL2RG, ARL3, CD8A, FXYD2, AOC1, PGGHG, LGALS3, CTR9, PKM, ANXA2, VAMP5, E2F2, R3HDM2, ARHGAP26, CDH1,
LILRA2, MNDA, SLC7A11, CETN2, SELENOW, MXRA7, CSF3R, CD99, CDH2, PAFAH1B3, MAP2K6, PRKAG1, RAB20, TPI1, FAM149A, CHMP6, CCR5, CTNNB1, CEACAM5, MAL, LEFTY1, PIR, CCL20, GPR65, PF4,
CREB3L1, AKAP7, IKBKE, CADPS2, SFRP4, ATP10B, MBD1, IGBP1, MYL6B, SUOX, ACAT2, RPS26, LAGE3, COPS8, NDRG3, PLLP, TFF1, CLEC7A, FLOT2, B3GNT1, ARHGAP15, ARPC3, SORD, TRMT5, STIMATE,
ETNPPL, ERGIC3, MGP, SDHAF3, TMED2, POLB, RNF167, RAC2, IFT52, EEF1D, TMPRSS4, IL2RB, GIMAP4, RCBTB2, WASHC3, GMDS, IL7R, SHTN1, HLA-DPA1, ARHGDIB, KLRK1, HOXB7, ZBTB18, TMEM14B, CD151,
CPOX, LPAR6, CAPNS1, PRF1, SPAG16, CDC42EP4, CLEC5A, TRIM5, AKTIP, GALNT10, SNX11, NUCKS1, IFT46, AOAH, COTL1, GZMB, RPL36, CLNS1A, DAXX, PLAT, NHERF1, PRKAR2B, IFITM2, DGLUCY, CDK5,
COPZ1, CALML4, RAB40B, FCER1A, MKNK2, ERLIN2, CNN2, TDP1, FCGRT, PTGS1, IMPDH2, VSNL1, F3, POLE2, BATF3, IGFLR1, SCNN1A, NPM3, GPX4, PGM1, NSG1, NDP, BCL7C, EIF4B, PRKCB
